Gene list: clopamide
Species: Homo sapiens
Database: Harmonizome dataset LINCS L1000 CMAP Chemical Perturbation Consensus Signatures
Set type: small molecule perturbation
Association: gene-small molecule associations by differential expression of gene following small molecule perturbation
Measurement: gene expression by L1000 assay

Increased expression (1):
- CASP10 (caspase 10)

Decreased expression (1):
- SNAP25 (synaptosome associated protein 25)
